# BE-73-IJ64_10uM

Organism: Homo sapiens
Source: Harmonizome dataset NIBR DRUG-seq U2OS MoA Box Gene Expression Profiles
Set type: drug perturbation
Association: gene-drug perturbation associations by differential expression of gene following drug perturbation
Measurement: gene expression by RNA-seq

Dose=10uM, (1-methylcyclopropyl) 4-[[5-[2-oxo-4-[(3S)-pyrrolidin-3-yl]sulfonylpiperazin-1-yl]pyrazin-2-yl]oxymethyl]piperidine-1-carboxylate (Novartis, 57930194)

Decreased expression (4):
CCNY LRRC8A LIMS2 UBN1

Link: https://pubchem.ncbi.nlm.nih.gov/compound/57930194
